FMO1
Homo sapiens, Harmonizome dataset LINCS L1000 CMAP CRISPR Knockout Consensus Signatures

flavin containing monooxygenase 1. Metabolic N-oxidation of the diet-derived amino-trimethylamine (TMA) is mediated by flavin-containing monooxygenase and is subject to an inherited FMO3 polymorphism in man resulting in a small subpopulation with reduced TMA N-oxidation capacity resulting in fish odor syndrome Trimethylaminuria. Three forms of the enzyme, FMO1 found in fetal liver, FMO2 found in adult liver, and FMO3 are encoded by genes clustered in the 1q23-q25 region. Flavin-containing monooxygenases are NADPH-dependent flavoenzymes that catalyzes the oxidation of soft nucleophilic heteroatom centers in drugs, pesticides, and xenobiotics. Several transcript variants encoding different isoforms have been found for this gene. [provided by RefSeq, Sep 2013] (NCBI Entrez Gene Database, 2326)

Link: https://ncbi.nlm.nih.gov/gene/2326
Set type: gene perturbation
Association: gene-gene associations by differential expression of gene A following perturbation of gene B
Measurement: gene expression by L1000 assay

Increased expression (250):
S100A8, NNMT, BASP1, CD9, S100A9, BAG3, EVI2A, TXNDC9, RHOB, CHAC1, CAMK2N1, CRYM, CD58, CA2, CKS2, IFI30, GJA1, BIRC2, SLN, COX7A2L, NRGN, SLC25A14, CHIC2, MAFB, VAMP8,
SPON2, CDC42, RGS10, RAI14, MAP4K4, FST, LY96, MMP11, MYBPC1, MT1F, MT1G, CD52, GRN, WSB1, NVL, SLC25A46, RIN2, MT1E, RAD23B, PPBP, PERP, EXT1, MNDA, CNIH4, AK1,
CITED2, TMSB15A, HSPA1A, IFI6, HSPA6, H1-0, F13A1, SPOCK1, ZBTB18, PDP1, THBS1, NDUFB5, CST3, PSMA6, MID1IP1, MYL6B, PHLDA2, ENO2, KLF9, PF4, ADM, RBX1, DDIT3, S100A12, MB,
SCO2, S100P, FCN1, COMMD3, FPR1, COXFA4, HNMT, BIK, BTBD1, OXA1L, NMU, MKNK1, LEFTY1, TRAPPC2L, PRODH, IER5, MT2A, CIAO3, NARF, TPD52L1, SLC3A1, GALNT1, HPRT1, EZR, TMEM14B,
C4BPA, CD55, MT1H, BIRC3, RTL8C, TMEM158, UQCR11, MT1X, FTH1, CTSH, TRIAP1, PFDN5, DDAH1, GALNT7, CEMIP, VEGFA, RAB40B, EIF3I, TTN, CXCL8, MLF1, HAT1, PLEKHM1, SNRPG, ATG3,
H2AC25, MRPL40, P4HTM, HSPB1, ZNF721, MAP7, CRIP1, GCC2, RAB31, EGR2, S100A11, GPX4, MAP2K6, PFDN4, UFD1, EEF1A2, DNALI1, EPHA4, SLCO4A1, SLC38A2, RAMP1, MMP7, FAM162A, SNRNP25, MARCKSL1,
HLA-DMB, MICAL2, ECM1, GPX1, FADS3, REPS2, ITPR3, KCNS3, NDUFAB1, PLAU, ZNHIT1, SUPV3L1, SYNGR2, LSM5, RCN2, HK2, OLA1, DIP2A, MRPL58, EEF1E1, RGS3, COPS7A, CORO1C, TOX3, POLR1D,
SPINK2, NDRG1, SELENOW, PPT1, TIMM9, SGK1, SMURF2, DLX5, CYB5A, EMC3, NCF1C, IL1R1, ZNHIT3, MMD, CXCL14, IFT20, NUDT4, IGBP1, LEF1, QSOX1, CCP110, MOSPD1, ETHE1, DDR2, MT1HL1,
ARPC4, HS1BP3, ERP29, HOXB6, MYO6, OR51E2, NREP, UGT2B15, MIR22HG, HPCAL1, CDH11, APOC1, ATP6V0D1, CLEC4A, RPS27L, F2RL1, H2AC6, MRPL57, AIF1, MYO1B, CTSZ, YWHAE, COX7B, RNASE1, SAT1,
GDE1, NLRP2, MYL1, BANK1, TOB1, C1orf54, TRAPPC3, EDN1, GPR37, TWIST1, ATP8A1, CDK2AP2, P4HA1, TIMM8B, AP1S1, SARS1, ATP5PD, PKIA, MYL11, ADSL, MOCOS, PWP1, TCTN1, GEMIN6, ENC1

Decreased expression (250):
MATN2, ID4, RGS5, GPX3, WT1, TMEM255A, TGFBR3, AKR1B10, PDZD2, TNS1, MEIS2, ADGRG2, STK10, SORL1, POSTN, HMGCS1, CLIC5, SFRP1, PEG3, LYPD1, SYNM, SORBS1, RARRES1, BCHE, ADD3,
SPRY1, AKR1C2, SPARCL1, FABP4, TSPAN7, SPARC, MEIS1, AQP1, ADGRL2, SRPX, TMEM100, CHRDL1, OXTR, CASP10, SOBP, GATM, ALDH1A1, TIMP3, GNAS, LGALS3BP, AZGP1, PLAT, ABCG2, PCK1, AOC3,
PROM1, KANK2, ITIH5, ADH1B, FMO2, SLC24A3, SELENOP, MACF1, OGN, KANK1, PRKD3, SOX11, BMPR1A, MEOX2, COL14A1, DMD, COL4A6, STON1, PDGFRL, DZIP1, IGF2BP3, PODXL, NCAM1, C7, TSPAN12,
YES1, ITSN1, GREB1, NFIB, ZBED2, NR2F1, PCOLCE2, PLCE1, XK, PBX1, IFI27, GPC3, XPO7, GAS1, SERPINA5, INPP4B, ME1, TGM2, ASAP2, TENT5A, AKR1C1, INAVA, KIF14, WWTR1, PTP4A3,
LAMB1, CX3CL1, MSLN, ENPEP, PLSCR4, C3, SPON1, PPP2R2B, A2M, PLAGL1, FHL1, PDGFD, CREG1, COL3A1, NR2F2, EDNRA, DPT, HIP1, GNAQ, SPART, CCL5, ST6GAL1, XIC, TIMP4, SNX1,
NPR1, IFI44L, MEN1, SUB1, KCTD9, KLK11, ARHGEF40, ANK2, DHRS2, FCGBP, CPE, MEOX1, CFD, ITM2A, TAB2, PDZK1, PRKCA, ITM2C, CREB3L2, MAGEA12, IGF1, TMOD3, KRT23, NACC2, KCTD12,
ISL1, ALDOB, ELOVL2, ABCB1, EPB41L3, AKR1C3, MYH11, PGAP1, IQGAP2, RAB21, SHCBP1, LGALS1, RCOR1, MUC16, MPPED2, KIF11, GSTA1, AHNAK2, IL33, COL15A1, TNS3, OPTN, COL5A2, CHD9, ASCL1,
ADAMTSL3, AKAP8L, FERMT2, DDX10, LPP, WFS1, GCH1, KLK6, ZNF512B, JAK1, PEG10, ELK3, RAI2, MGP, CYP1A1, MAGEA3, CYP4B1, KLK8, LHFPL6, KYNU, ECPAS, NYNRIN, CXCL11, POR, NSG1,
CFB, CDH2, STK26, OPN3, NCOA2, PALMD, PTPRZ1, PANK3, PIPOX, MSMB, DLK1, ALDH1A2, PNMA1, CES1, KRT15, SPRY4, LAMA2, RETREG3, PTN, AKAP12, FAXDC2, CALCA, SPTBN1, CYP3A5, MSMO1,
PARD3, FOXN3, SPRED2, CCND2, SSPN, ARID4A, TIMP1, RNH1, CYP51A1, BCAT1, RALBP1, LGALS13, KIF2A, MAGED1, KCTD14, PNMA8A, RBMS1, PCSK5, FAM168A, ANP32E, GATA6, LSS, USP6NL, ANP32A, SEC23IP
